Gene list: Doxycycline (monohydrate)_SW1417
Species: Homo sapiens
Database: Harmonizome dataset Tahoe Therapeutics Tahoe 100M Perturbation Atlas
Description: Doxycycline (monohydrate) perturbation in SW1417 cell line (Tahoe Therapeutics)
Set type: drug perturbation
Association: gene-drug perturbation associations by differential expression of gene following drug perturbation
Measurement: gene expression by RNA-seq

Increased expression (100):
CTNNB1, DCBLD2, SLC20A1, FXR1, ZNF292, USP3, NCKAP1, MKLN1, HNRNPA2B1, B4GALT5, SEMA3B, STT3B, CCNL1, NAMPT, HSPA8, FAM3C, KRT8, MATR3, XPO1, KMT2E, KDM6A, WAC, SPTBN1, ITGB1, ELF3,
HNRNPU, PELI1, YWHAQ, ACSL3, DYRK1A, LMTK2, SMG7, PUM2, RAD23B, TBL1XR1, MTMR3, LUC7L3, AFDN, EIF4G2, UBQLN1, FAR1, HNRNPA3, CCND1, VMP1, PTPN12, HBP1, ADAM17, MYO5B, ACTN4, EPS8,
OLA1, PPME1, PTPRJ, EWSR1, PTK2, RAD21, HNRNPA1, ERO1A, RYK, LRRFIP2, OGA, MIER1, HOXA3, TM9SF3, CNOT4, ANKRD28, MYO10, PPP2R2A, PPP1R15A, MARCHF6, NPM1, AGFG1, GNA13, TFG, TMEM39A,
MSMO1, VAPA, OGT, OSBPL9, ARHGAP12, MAT2A, ITPR3, RBM33, PPP1CB, ATL2, BCLAF1, YWHAE, LUC7L2, RBM39, PLEKHA1, RRAS2, G3BP1, ARHGEF12, FNBP1L, ARHGAP32, DDX3X, TRA2B, ANKRD11, U2SURP, KCTD3

Decreased expression (100):
- FTL (ferritin light chain)
- GAPDH (glyceraldehyde-3-phosphate dehydrogenase)
- TMSB10 (thymosin beta 10)
- PABPC1 (poly(A) binding protein cytoplasmic 1)
- PTMA (prothymosin alpha)
- RPL35A (ribosomal protein L35a)
- RPS6 (ribosomal protein S6)
- NCEH1 (neutral cholesterol ester hydrolase 1)
- RPLP1 (ribosomal protein lateral stalk subunit P1)
- LOC102724023 (glutamine amidotransferase class 1 domain containing 3B)
- RPL12 (ribosomal protein L12)
- EGR1 (early growth response 1)
- MAML2 (mastermind like transcriptional coactivator 2)
- EIF1 (eukaryotic translation initiation factor 1)
- RPS21 (ribosomal protein S21)
- RPLP2 (ribosomal protein lateral stalk subunit P2)
- RPS19 (ribosomal protein S19)
- GOLGA4 (golgin A4)
- RPS13 (ribosomal protein S13)
- RPL23 (ribosomal protein L23)
- RPL37A (ribosomal protein L37a)
- B2M (beta-2-microglobulin)
- TPT1 (tumor protein, translationally-controlled 1)
- NFAT5 (nuclear factor of activated T cells 5)
- RPL28 (ribosomal protein L28)
- RPL31 (ribosomal protein L31)
- RPL19 (ribosomal protein L19)
- HSP90B1 (heat shock protein 90 beta family member 1)
- EZR (ezrin)
- RPS12 (ribosomal protein S12)
- GOLGB1 (golgin B1)
- RPS3 (ribosomal protein S3)
- BCL2L1 (BCL2 like 1)
- S100A9 (S100 calcium binding protein A9)
- RPS11 (ribosomal protein S11)
- PPDPF (pancreatic progenitor cell differentiation and proliferation factor)
- RPS5 (ribosomal protein S5)
- RPS25 (ribosomal protein S25)
- RPL18 (ribosomal protein L18)
- LOC112694756 (uncharaterized LOC112694756)
- SLC38A1 (solute carrier family 38 member 1)
- RPS8 (ribosomal protein S8)
- MYO1E (myosin IE)
- ACTG1 (actin gamma 1)
- RPL8 (ribosomal protein L8)
- AGAP1 (ArfGAP with GTPase domain, ankyrin repeat and PH domain 1)
- MACC1 (MET transcriptional regulator MACC1)
- LDHA (lactate dehydrogenase A)
- ZMYND8 (zinc finger MYND-type containing 8)
- RPL7A (ribosomal protein L7a)
- ZBTB20 (zinc finger and BTB domain containing 20)
- NDRG1 (N-myc downstream regulated 1)
- AKAP9 (A-kinase anchoring protein 9)
- GNAS (GNAS complex locus)
- PCSK5 (proprotein convertase subtilisin/kexin type 5)
- PSMA7 (proteasome 20S subunit alpha 7)
- HM13 (histocompatibility minor 13)
- RPS27A (ribosomal protein S27a)
- EIF2S2 (eukaryotic translation initiation factor 2 subunit beta)
- ZSWIM6 (zinc finger SWIM-type containing 6)
- RPL36 (ribosomal protein L36)
- RPL32 (ribosomal protein L32)
- IFITM3 (interferon induced transmembrane protein 3)
- STAT1 (signal transducer and activator of transcription 1)
- RPS29 (ribosomal protein S29)
- VCL (vinculin)
- RALY (RALY heterogeneous nuclear ribonucleoprotein)
- RPL37 (ribosomal protein L37)
- RPS17 (ribosomal protein S17)
- WWC1 (WW and C2 domain containing 1)
- RACK1 (receptor for activated C kinase 1)
- S100A6 (S100 calcium binding protein A6)
- RAB7A (RAB7A, member RAS oncogene family)
- TAX1BP1 (Tax1 binding protein 1)
- DLG1 (discs large MAGUK scaffold protein 1)
- RPS14 (ribosomal protein S14)
- RABGEF1 (RAB guanine nucleotide exchange factor 1)
- SLC12A2 (solute carrier family 12 member 2)
- STAU1 (staufen double-stranded RNA binding protein 1)
- PKM (pyruvate kinase M1/2)
- RPL34 (ribosomal protein L34)
- ZBTB38 (zinc finger and BTB domain containing 38)
- RPLP0 (ribosomal protein lateral stalk subunit P0)
- CST3 (cystatin C)
- S100A10 (S100 calcium binding protein A10)
- HLA-A (major histocompatibility complex, class I, A)
- IFITM1 (interferon induced transmembrane protein 1)
- P4HA1 (prolyl 4-hydroxylase subunit alpha 1)
- GSTP1 (glutathione S-transferase pi 1)
- NIPBL (NIPBL cohesin loading factor)
- SLC2A3 (solute carrier family 2 member 3)
- RPS16 (ribosomal protein S16)
- RPL26 (ribosomal protein L26)
- RPS24 (ribosomal protein S24)
- SLC20A2 (solute carrier family 20 member 2)
- CALM1 (calmodulin 1)
- NEBL (nebulette)
- TEAD1 (TEA domain transcription factor 1)
- EHBP1 (EH domain binding protein 1)
- RPS27 (ribosomal protein S27)
